Organism: Homo sapiens
Source: Enrichr library LINCS L1000 Chem Pert
Set type: genes differentially expressed after treatment with a drug or compound
Resource: https://clue.io/

Up-regulated or higher (128):
- ABHD2 (abhydrolase domain containing 2, acylglycerol lipase)
- ABHD5 (abhydrolase domain containing 5, lysophosphatidic acid acyltransferase)
- ABR (ABR activator of RhoGEF and GTPase)
- ACOX1 (acyl-CoA oxidase 1)
- ACSBG1 (acyl-CoA synthetase bubblegum family member 1)
- ADCY2 (adenylate cyclase 2)
- ADD3 (adducin 3)
- ADH5 (alcohol dehydrogenase 5 (class III), chi polypeptide)
- AFF1 (ALF transcription elongation factor 1)
- ALG8 (ALG8 alpha-1,3-glucosyltransferase)
- ALMS1 (ALMS1 centrosome and basal body associated protein)
- AMIGO2 (adhesion molecule with Ig like domain 2)
- AMPD3 (adenosine monophosphate deaminase 3)
- AP1M2 (adaptor related protein complex 1 subunit mu 2)
- APBB2 (amyloid beta precursor protein binding family B member 2)
- APEH (acylaminoacyl-peptide hydrolase)
- APMAP (adipocyte plasma membrane associated protein)
- ARFIP2 (ARF interacting protein 2)
- ARHGAP28 (Rho GTPase activating protein 28)
- ARPP19 (cAMP regulated phosphoprotein 19)
- ARRB2 (arrestin beta 2)
- ASRGL1 (asparaginase and isoaspartyl peptidase 1)
- ATP2C1 (ATPase secretory pathway Ca2+ transporting 1)
- ATPAF2 (ATP synthase mitochondrial F1 complex assembly factor 2)
- BATF (basic leucine zipper ATF-like transcription factor)
- BCAT2 (branched chain amino acid transaminase 2)
- BMP2 (bone morphogenetic protein 2)
- BNIP3 (BCL2 interacting protein 3)
- BTF3P11 (basic transcription factor 3 pseudogene 11)
- C11orf71 (chromosome 11 open reading frame 71)
- C1orf56 (chromosome 1 open reading frame 56)
- C2CD5 (C2 calcium dependent domain containing 5)
- CA12 (carbonic anhydrase 12)
- CAPN10 (calpain 10)
- CASP1 (caspase 1)
- CCDC33 (coiled-coil domain containing 33)
- CCDC40 (coiled-coil domain 40 molecular ruler complex subunit)
- CCL25 (C-C motif chemokine ligand 25)
- CCT8 (chaperonin containing TCP1 subunit 8)
- CDC14B (cell division cycle 14B)
- CDHR1 (cadherin related family member 1)
- CENPS (centromere protein S)
- CEP72 (centrosomal protein 72)
- CEP76 (centrosomal protein 76)
- CEP85 (centrosomal protein 85)
- CHD8 (chromodomain helicase DNA binding protein 8)
- CMAS (cytidine monophosphate N-acetylneuraminic acid synthetase)
- CNOT3 (CCR4-NOT transcription complex subunit 3)
- CNTN1 (contactin 1)
- CPD (carboxypeptidase D)
- CPED1 (cadherin like and PC-esterase domain containing 1)
- CRTC3 (CREB regulated transcription coactivator 3)
- CRY2 (cryptochrome circadian regulator 2)
- CTRB2 (chymotrypsinogen B2)
- CYP2W1 (cytochrome P450 family 2 subfamily W member 1)
- DCAF6 (DDB1 and CUL4 associated factor 6)
- DCP1A (decapping mRNA 1A)
- DLEC1 (DLEC1 cilia and flagella associated protein)
- DNAH17 (dynein axonemal heavy chain 17)
- DPT (dermatopontin)
- DR1 (down-regulator of transcription 1)
- DSG2 (desmoglein 2)
- EDA (ectodysplasin A)
- EDNRB (endothelin receptor type B)
- ENPP1 (ectonucleotide pyrophosphatase/phosphodiesterase 1)
- EP400 (E1A binding protein p400)
- EPB41L1 (erythrocyte membrane protein band 4.1 like 1)
- ERLIN1 (ER lipid raft associated 1)
- EZH2 (enhancer of zeste 2 polycomb repressive complex 2 subunit)
- FAM120A (family with sequence similarity 120 member A)
- FAM149B1 (family with sequence similarity 149 member B1)
- FAM234B (family with sequence similarity 234 member B)
- FBXL12 (F-box and leucine rich repeat protein 12)
- FBXW10B (F-box and WD repeat domain containing 10B)
- FDFT1 (farnesyl-diphosphate farnesyltransferase 1)
- G6PC2 (glucose-6-phosphatase catalytic subunit 2)
- GDI2 (GDP dissociation inhibitor 2)
- GLP2R (glucagon like peptide 2 receptor)
- GOLPH3L (golgi phosphoprotein 3 like)
- GULP1 (GULP PTB domain containing engulfment adaptor 1)
- H1-6 (H1.6 linker histone, cluster member)
- HACL2 (2-hydroxyacyl-CoA lyase 2)
- HDC (histidine decarboxylase)
- HEBP1 (heme binding protein 1)
- HLA-DRA (major histocompatibility complex, class II, DR alpha)
- HLF (HLF transcription factor, PAR bZIP family member)
- HLTF (helicase like transcription factor)
- HMGA2 (high mobility group AT-hook 2)
- HTATSF1 (HIV-1 Tat specific factor 1)
- IFNA2 (interferon alpha 2)
- IGHM (immunoglobulin heavy constant mu)
- IL22RA1 (interleukin 22 receptor subunit alpha 1)
- ITGA7 (integrin subunit alpha 7)
- ITGA8 (integrin subunit alpha 8)
- JUN (Jun proto-oncogene, AP-1 transcription factor subunit)
- KIF5C (kinesin family member 5C)
- KLHL26 (kelch like family member 26)
- KLK13 (kallikrein related peptidase 13)
- LOC644450
- MFNG (MFNG O-fucosylpeptide 3-beta-N-acetylglucosaminyltransferase)
- NAXD (NAD(P)HX dehydratase)
- NR3C1 (nuclear receptor subfamily 3 group C member 1)
- PAX4 (paired box 4)
- PLCE1 (phospholipase C epsilon 1)
- PPIL2 (peptidylprolyl isomerase like 2)
- PRB1 (proline rich protein BstNI subfamily 1)
- PRDX6 (peroxiredoxin 6)
- PRNP (prion protein (Kanno blood group))
- PSMG1 (proteasome assembly chaperone 1)
- PTPRF (protein tyrosine phosphatase receptor type F)
- RAC2 (Rac family small GTPase 2)
- SFN (stratifin)
- SLC25A16 (solute carrier family 25 member 16)
- SLC27A3 (solute carrier family 27 member 3)
- SLC5A6 (solute carrier family 5 member 6)
- SMC3 (structural maintenance of chromosomes 3)
- SNCA (synuclein alpha)
- STEAP1B (STEAP family member 1B)
- TCEA2 (transcription elongation factor A2)
- TCERG1 (transcription elongation regulator 1)
- TEF (TEF transcription factor, PAR bZIP family member)
- TMEM230 (transmembrane protein 230)
- TRPV6 (transient receptor potential cation channel subfamily V member 6)
- UBQLN2 (ubiquilin 2)
- UTP14A (UTP14A small subunit processome component)
- UTP25 (UTP25 small subunit processome component)
- WIPI1 (WD repeat domain, phosphoinositide interacting 1)
- XPNPEP2 (X-prolyl aminopeptidase 2)

Down-regulated or lower (82):
- NPEPL1 (aminopeptidase like 1)
- ZSCAN18 (zinc finger and SCAN domain containing 18)
- TGFB2 (transforming growth factor beta 2)
- TDRD3 (tudor domain containing 3)
- PDGFRA (platelet derived growth factor receptor alpha)
- KDM5B (lysine demethylase 5B)
- FOXI1 (forkhead box I1)
- MTMR7 (myotubularin related protein 7)
- LHFPL6 (LHFPL tetraspan subfamily member 6)
- ISL1 (ISL LIM homeobox 1)
- ZNHIT2 (zinc finger HIT-type containing 2)
- LDHC (lactate dehydrogenase C)
- ARL6IP4 (ARF like GTPase 6 interacting protein 4)
- REEP4 (receptor accessory protein 4)
- PKLR (pyruvate kinase L/R)
- RPA1 (replication protein A1)
- ZSCAN12 (zinc finger and SCAN domain containing 12)
- IFT122 (intraflagellar transport 122)
- ARHGAP12 (Rho GTPase activating protein 12)
- IL15 (interleukin 15)
- LDAH (lipid droplet associated hydrolase)
- ZNHIT6 (zinc finger HIT-type containing 6)
- XK (X-linked Kx blood group antigen, Kell and VPS13A binding protein)
- AKR1C3 (aldo-keto reductase family 1 member C3)
- ECEL1 (endothelin converting enzyme like 1)
- MAP2K2 (mitogen-activated protein kinase kinase 2)
- B3GALT4 (beta-1,3-galactosyltransferase 4)
- ANK1 (ankyrin 1)
- FGFR3 (fibroblast growth factor receptor 3)
- NCK2 (NCK adaptor protein 2)
- ANAPC5 (anaphase promoting complex subunit 5)
- COG7 (component of oligomeric golgi complex 7)
- EED (embryonic ectoderm development)
- ILF2 (interleukin enhancer binding factor 2)
- BTN2A2 (butyrophilin subfamily 2 member A2)
- RBKS (ribokinase)
- NCR3 (natural cytotoxicity triggering receptor 3)
- TLK1 (tousled like kinase 1)
- DYNLL1 (dynein light chain LC8-type 1)
- FAT1 (FAT atypical cadherin 1)
- CDK10 (cyclin dependent kinase 10)
- BABAM2 (BRISC and BRCA1 A complex member 2)
- ABI2 (abl interactor 2)
- ANKRD2 (ankyrin repeat domain 2)
- ANKRD46 (ankyrin repeat domain 46)
- DUSP7 (dual specificity phosphatase 7)
- NBR1 (NBR1 autophagy cargo receptor)
- H2BC8 (H2B clustered histone 8)
- PTMA (prothymosin alpha)
- WASHC3 (WASH complex subunit 3)
- ADA (adenosine deaminase)
- PSMD10 (proteasome 26S subunit, non-ATPase 10)
- EPS15 (epidermal growth factor receptor pathway substrate 15)
- CDK1 (cyclin dependent kinase 1)
- ZNF79 (zinc finger protein 79)
- AGRN (agrin)
- DBR1 (debranching RNA lariats 1)
- IFNA14 (interferon alpha 14)
- CIAPIN1 (cytokine induced apoptosis inhibitor 1)
- DOCK9 (dedicator of cytokinesis 9)
- ADAMTS2 (ADAM metallopeptidase with thrombospondin type 1 motif 2)
- CDC45 (cell division cycle 45)
- ZNF787 (zinc finger protein 787)
- ZNHIT3 (zinc finger HIT-type containing 3)
- ZNF783 (zinc finger protein 783)
- RNH1 (ribonuclease/angiogenin inhibitor 1)
- KRTAP9-9 (keratin associated protein 9-9)
- EFCAB11 (EF-hand calcium binding domain 11)
- PTN (pleiotrophin)
- MT1G (metallothionein 1G)
- CYP2R1 (cytochrome P450 family 2 subfamily R member 1)
- DMXL2 (Dmx like 2)
- CCND3 (cyclin D3)
- LHCGR (luteinizing hormone/choriogonadotropin receptor)
- WNT7A (Wnt family member 7A)
- ARL3 (ARF like GTPase 3)
- NR4A2 (nuclear receptor subfamily 4 group A member 2)
- UBR7 (ubiquitin protein ligase E3 component n-recognin 7)
- NRIP3 (nuclear receptor interacting protein 3)
- MEIS3P1 (Meis homeobox 3 pseudogene 1)
- GYG2 (glycogenin 2)
- EPAS1 (endothelial PAS domain protein 1)

Set: CPC006 HCT116 6H-cay10618-10.0
